Gene set: CPC014 VCAP 6H-BRD-K56343971-10.0
Species: Homo sapiens
Database: Enrichr library LINCS L1000 Chem Pert
Set type: genes differentially expressed after treatment with a drug or compound
Resource: https://clue.io/

Up-regulated or higher (18):
C14orf93, POLR2I, ZNF821, AAGAB, CCKBR, PAGR1, LOX, CCL18, MTMR7, FAM234B, PRKCI, INTS9, ZNF83, ZWILCH, NCR1, XBP1, C2CD5, ELAVL4

Down-regulated or lower (15):
- ZNF586 (zinc finger protein 586)
- TFDP1 (transcription factor Dp-1)
- PRDX6 (peroxiredoxin 6)
- P4HA2 (prolyl 4-hydroxylase subunit alpha 2)
- CCHCR1 (coiled-coil alpha-helical rod protein 1)
- CD84 (CD84 molecule)
- DSG2 (desmoglein 2)
- BECN1 (beclin 1)
- C2CD2 (C2 calcium dependent domain containing 2)
- CREBL2 (cAMP responsive element binding protein like 2)
- LHX1 (LIM homeobox 1)
- CIB2 (calcium and integrin binding family member 2)
- DNAJC4 (DnaJ heat shock protein family (Hsp40) member C4)
- CHI3L1 (chitinase 3 like 1)
- APLNR (apelin receptor)
